Organism: Homo sapiens
Source: Enrichr library LINCS L1000 Chem Pert
Set type: genes differentially expressed after treatment with a drug or compound
Resource: https://clue.io/

Up-regulated or higher (42):
EIF2B3, IQSEC3, LRP3, VPS26C, BIRC3, HEMK1, BICD2, PPP1R14B, AKR7A3, RAD9A, APEH, DLEC1, DCAF11, NPHP4, PRPF18, NPEPL1, ESR1, EPS15, TBC1D1, GPR22, PCMT1, ARPC2, ZNF329, ALG12, TMEM59L,
DTNA, PKP3, RFX1, HAVCR1, CAD, EDA, AKAP13, PLEKHH3, PODNL1, RHOV, DCAF6, NRF1, IDUA, TBC1D16, HSPG2, DBI, CNPY3

Down-regulated or lower (26):
ERBIN APOD DHRS2 APOC4 TJP1 CTNNA1 RAB27A DAG1 EEF1D PAK6 CEP97 CEP85 HCG4B DKC1 AP3S2 C2 ATP2A3 CYP1A1 ASGR2 GP2 CHERP ARL4C BRCA2 GATA3 ASH1L
DNAJC22

Gene set: CPC004 HEPG2 6H-ly-83583-10.0
